# ARHGAP24

Organism: Homo sapiens
Source: Harmonizome dataset LINCS L1000 CMAP CRISPR Knockout Consensus Signatures
Set type: gene perturbation
Association: gene-gene associations by differential expression of gene A following perturbation of gene B
Measurement: gene expression by L1000 assay

Rho GTPase activating protein 24. ARHGAPs, such as ARHGAP24, encode negative regulators of Rho GTPases (see ARHA; MIM 165390), which are implicated in actin remodeling, cell polarity, and cell migration (Katoh and Katoh, 2004 [PubMed 15254788]).[supplied by OMIM, Mar 2008] (NCBI Entrez Gene Database, 83478)

Increased expression (249):
ADO, DNAJA3, KRT14, KRT17, PLXNB2, SSBP2, PACSIN2, SOX9, MAGEA3, BST2, EGR2, FUS, CD40, ARNT2, TAPBP, AQP3, NEAT1, TNFRSF10B, LAMB3, PBX3, AKAP8L, XPO7, CDR2L, LIMCH1, PIP,
GANAB, ERBB2, NBPF10, PRPF19, FARSA, STIP1, IGSF3, AUTS2, KAZN, DGS2, SCUBE2, DEFB1, TPP1, OBSL1, SEC24C, HSPA1A, UBA1, DVL1, MAVS, DEGS1, ACOT7, KRT16, LAMP1, HSP90AB1, COL6A1,
CALML5, OSBPL10, WWC3, STEAP3, SFN, MYO1D, CHN1, SMARCA4, CHST15, SIRT3, NVL, ENAH, DSP, PICALM, STAT5B, RUNX3, POU2AF1, LUM, XPNPEP1, MORC2, COL7A1, GRWD1, CTSA, MCOLN1, ATP1A1,
ATP6AP1, LYPD3, ALDH5A1, TTC3, HCRT, EPHA2, IGLL1, ZNF146, COL4A1, MET, SKIC2, SIDT2, ITPR3, CDK5RAP3, FTSJ3, DSG1, TAP1, UBR4, KANK2, SETD5, YARS1, ETS2, CBS, WDR13, IL32,
PQBP1, MOCOS, CD99, NADK, NIT1, NID1, ARHGEF18, RABEP2, DRAM1, PRKCSH, TRIB3, SF3B2, EIF3B, PIEZO1, KRT18, SORD, PKP1, GSDME, ZBED1, STK39, PWWP3A, STX4, PKD1P1, TSPAN8, CRISPLD2,
SERTAD2, RIN2, DHRS1, NAV2, AP3D1, BIK, TNKS, NIBAN1, TEAD4, GGA1, HMGCS1, CYP27B1, NES, CDIPT, NPIPA1, STAP2, MX1, CLCA2, TNS1, RBCK1, HSPA4L, NOP2, CDC37, COPA, DYNC1H1,
UBAP2L, ZNF768, NKX3-1, YY1AP1, SERPINB3, LY6D, CXCL13, TYMP, NFKBIE, TMEM259, KIF2C, PRKCZ, KLC1, USP11, GARS1, COL9A3, LAMP3, ULK1, CSNK2A1, CCNL2, PSMD3, TMEM131L, RRP12, KCTD7, YLPM1,
TIMP1, BMS1, PAEP, SEC14L1, CIZ1, IER2, DNAJC12, ITGA3, PSMF1, MTCL1, TUBB2B, UPF3B, SPRR2B, HOXC6, LONP1, OXTR, ANKLE2, NUDC, DOCK9, FAM50A, RXRA, KRT7, TCF3, TUG1, BRD4,
TFCP2, ITPRID2, ALDOB, ANO1, CCND1, WARS1, HMOX1, HSPA8, TMC5, INPPL1, CHST11, FGFR2, ALDH1A3, ZMIZ1, NUMA1, PRSS21, IRF7, JAK1, MAGEA12, MN1, HLA-DPA1, RBM10, PLOD3, HNRNPH3, SLC25A6,
ADCY3, ECPAS, PCGF2, NOTCH2, SLC22A1, DGKD, COL11A1, SETDB1, SYNM, KLK11, CCL18, GPKOW, DSC1, CHMP7, CCL17, RNF40, MYH10, RBM23, SLC16A6, KRT1, USP9X, POGK, ZSWIM8, GPD1L

Decreased expression (250):
CHP1, IKZF1, HSPB1, TXNDC9, ALDH1A1, AKR1C3, AOC1, EMX2, LXN, LCN2, MT1E, PEG3, CD48, RPA3, RGS10, PCP4, ANXA1, LPAR6, CKS2, CLEC2B, TNNT1, MT1F, AKR1C2, EVI2A, GTPBP8,
LTF, NDN, HPGDS, PLOD2, SAMSN1, XYLT1, COMMD8, LYN, SPINK4, GPX1, THBS1, CGRRF1, SCD, S100P, POLR2D, CXCL8, TMEM14A, AKR1C1, SCD5, TMT1A, EIF5A, ING3, MS4A6A, LMO3, CD69,
CAPZA2, MGAT4A, CLCA1, FCGBP, MT1M, SCN3A, ITM2A, DCK, SCGB2A1, DOK5, ADH1B, H1-2, MAGEH1, CHRDL1, EMP1, GPR65, C1orf54, NAMPT, LGALS13, PTPRD, FAM162A, PRKAR2B, CD200, F3, TMEM176A,
TSPAN6, VAV3, PTPRN2, HTRA1, ENC1, TMEM126B, PTTG1, DEFA4, NR1D2, NPTX2, MDFIC, RPL26L1, SNCA, NUDT11, MERTK, COX7A2, CXCL3, LEFTY1, CEP15, ZNF124, SLC26A2, CYB5R4, ITGAE, CEACAM8, SELENOP,
CXCL2, HSPA14, COX5B, CA4, NDUFB5, PLPP1, SERPINA1, PADI2, HIGD1A, RGS4, NME4, COX7B, CPM, PDCD10, AGTR1, OPHN1, AKAP7, TCEAL9, HEBP2, MPC2, FHL1, COMMD10, MAPK10, ASRGL1, RWDD1,
NDUFB3, ARMCX1, ATP5MG, ITM2C, LY86, CYBA, MAD2L1, ZBTB38, TMEM14B, NPC2, OLFML3, KRT19, ZG16, KRT20, ACYP2, ZNF277, TCEAL1, VSIG4, RSL24D1, CORO1A, MBL2, CSTA, MRPL33, PELI2, FST,
SKIC8, PTGER4, RIMS2, SELENOT, ARHGAP15, AIF1, MAP2K6, PCLAF, RAP2A, PIGR, PRG2, THBS4, FPR1, CLDN10, CYBB, SPON1, GOLT1B, FYB1, ADORA2B, MGST3, SPA17, POLE2, TPRKB, ZFAND1, GTF2A2,
RNASE2, GNG10, IFT20, GJA1, ADORA3, MRPS33, ZBTB10, MS4A12, NEDD9, SRPX2, CDKN3, NME5, SERPINF1, ATP5F1C, STEAP1, TPSAB1, TXNL1, MRPL22, GMFG, CDH6, ISCA1, BEX1, TOX, MUC2, CEACAM7,
LDB2, FCN1, CD9, FKBP1B, MAOA, EAPP, PCSK1, KRAS, STX8, PLIN1, DNAJC15, NRGN, MECOM, AK4, NDUFS4, MRPL13, APOC1, VTCN1, NQO1, GFAP, CEBPD, LYPLA1, PSMB3, SCNN1A, CRIPT,
LSP1, FZD6, CNN3, HPGD, AKIRIN1, SRC, SH3GL3, COX7A2L, PLN, MS4A4A, CD300A, WASHC3, BAMBI, SLIRP, TMSB15A, EFHC2, ZNHIT3, GSTO1, SDHAF3, SPINK1, FZD1, TCN1, ADH5, LSM1, COA1

Link: https://ncbi.nlm.nih.gov/gene/83478
